BRD-K25737009_-666_MDST8_6.0_h_40.0_um
Homo sapiens, Harmonizome dataset LINCS L1000 CMAP Signatures of Differentially Expressed Genes for Small Molecules

Set type: small molecule perturbation
Association: gene-small molecule associations by differential expression of gene following small molecule perturbation
Measurement: gene expression by L1000 assay

Increased expression (136):
- 1060P11.3
- AARS1 (alanyl-tRNA synthetase 1)
- ACTR2 (actin related protein 2)
- ALDH2 (aldehyde dehydrogenase 2 family member)
- AMPD3 (adenosine monophosphate deaminase 3)
- ANKRD12 (ankyrin repeat domain 12)
- ARHGEF2 (Rho/Rac guanine nucleotide exchange factor 2)
- ASNS (asparagine synthetase (glutamine-hydrolyzing))
- ASS1 (argininosuccinate synthase 1)
- ATF3 (activating transcription factor 3)
- ATF4 (activating transcription factor 4)
- ATG12 (autophagy related 12)
- BANK1 (B cell scaffold protein with ankyrin repeats 1)
- BASP1 (brain abundant membrane attached signal protein 1)
- BIN1 (bridging integrator 1)
- C2CD2 (C2 calcium dependent domain containing 2)
- CALCOCO2 (calcium binding and coiled-coil domain 2)
- CAPG (capping actin protein, gelsolin like)
- CARS1 (cysteinyl-tRNA synthetase 1)
- CBS (cystathionine beta-synthase)
- CCNB1IP1 (cyclin B1 interacting protein 1)
- CDKN1C (cyclin dependent kinase inhibitor 1C)
- CEBPB (CCAAT enhancer binding protein beta)
- CEBPG (CCAAT enhancer binding protein gamma)
- CLIC4 (CLIC family member 4)
- COG5 (component of oligomeric golgi complex 5)
- COL9A3 (collagen type IX alpha 3 chain)
- COTL1 (coactosin like F-actin binding protein 1)
- CRYAB (crystallin alpha B)
- CSNK1A1 (casein kinase 1 alpha 1)
- CSRP1 (cysteine and glycine rich protein 1)
- CXCL3 (C-X-C motif chemokine ligand 3)
- DDIT3 (DNA damage inducible transcript 3)
- DDIT4 (DNA damage inducible transcript 4)
- DLG1 (discs large MAGUK scaffold protein 1)
- DNAJB9 (DnaJ heat shock protein family (Hsp40) member B9)
- EIF2S3 (eukaryotic translation initiation factor 2 subunit gamma)
- EIF4B (eukaryotic translation initiation factor 4B)
- EIF5A (eukaryotic translation initiation factor 5A)
- EMX2 (empty spiracles homeobox 2)
- EPHA3 (EPH receptor A3)
- EPRS1 (glutamyl-prolyl-tRNA synthetase 1)
- FAM171A1 (family with sequence similarity 171 member A1)
- FAM30A (family with sequence similarity 30 member A)
- FHL1 (four and a half LIM domains 1)
- FMOD (fibromodulin)
- FOLH1 (folate hydrolase 1)
- FXR1 (FMR1 autosomal homolog 1)
- G0S2 (G0/G1 switch 2)
- GAB2 (GRB2 associated binding protein 2)
- GADD45A (growth arrest and DNA damage inducible alpha)
- GALNT12 (polypeptide N-acetylgalactosaminyltransferase 12)
- GARS1 (glycyl-tRNA synthetase 1)
- GDF15 (growth differentiation factor 15)
- GFPT1 (glutamine--fructose-6-phosphate transaminase 1)
- GRB10 (growth factor receptor bound protein 10)
- HERPUD1 (homocysteine inducible ER protein with ubiquitin like domain 1)
- HMOX1 (heme oxygenase 1)
- HOXC10 (homeobox C10)
- HSPA5 (heat shock protein family A (Hsp70) member 5)
- HSPA9 (heat shock protein family A (Hsp70) member 9)
- IARS1 (isoleucyl-tRNA synthetase 1)
- IGF2BP2 (insulin like growth factor 2 mRNA binding protein 2)
- IQGAP1 (IQ motif containing GTPase activating protein 1)
- JUN (Jun proto-oncogene, AP-1 transcription factor subunit)
- KLF4 (KLF transcription factor 4)
- KLHL24 (kelch like family member 24)
- LARP6 (La ribonucleoprotein 6, translational regulator)
- LITAF (lipopolysaccharide induced TNF factor)
- LMO4 (LIM domain only 4)
- LRRFIP1 (LRR binding FLII interacting protein 1)
- LTF (lactotransferrin)
- MAP1LC3B (microtubule associated protein 1 light chain 3 beta)
- MAP7 (microtubule associated protein 7)
- MARS1 (methionyl-tRNA synthetase 1)
- MICALL1 (MICAL like 1)
- MOCOS (molybdenum cofactor sulfurase)
- MT1F (metallothionein 1F)
- MT1M (metallothionein 1M)
- MTHFD2 (methylenetetrahydrofolate dehydrogenase (NADP+ dependent) 2, methenyltetrahydrofolate cyclohydrolase)
- NBPF10 (NBPF member 10)
- NEAT1 (nuclear paraspeckle assembly transcript 1)
- NEFL (neurofilament light chain)
- NFIL3 (nuclear factor, interleukin 3 regulated)
- NGRN (neugrin, neurite outgrowth associated)
- NIBAN1 (niban apoptosis regulator 1)
- NPY1R (neuropeptide Y receptor Y1)
- NUPR1 (nuclear protein 1, transcriptional regulator)
- P2RX5 (purinergic receptor P2X 5)
- PCK2 (phosphoenolpyruvate carboxykinase 2, mitochondrial)
- PDIA3 (protein disulfide isomerase family A member 3)
- PHGDH (phosphoglycerate dehydrogenase)
- PIP4K2A (phosphatidylinositol-5-phosphate 4-kinase type 2 alpha)
- PLA2G2A (phospholipase A2 group IIA)
- PLOD2 (procollagen-lysine,2-oxoglutarate 5-dioxygenase 2)
- PMAIP1 (phorbol-12-myristate-13-acetate-induced protein 1)
- PRKACB (protein kinase cAMP-activated catalytic subunit beta)
- PROM1 (prominin 1)
- PRUNE2 (prune homolog 2 with BCH domain)
- PSAT1 (phosphoserine aminotransferase 1)
- PTGDS (prostaglandin D2 synthase)
- PTGS2 (prostaglandin-endoperoxide synthase 2)
- PTP4A2 (protein tyrosine phosphatase 4A2)
- RAD23B (RAD23 nucleotide excision repair protein B)
- RARRES1 (retinoic acid receptor responder 1)
- RFX5 (regulatory factor X5)
- RHOH (ras homolog family member H)
- RPL39L (ribosomal protein L39 like)
- SEL1L3 (SEL1L family member 3)
- SFRP1 (secreted frizzled related protein 1)
- SHMT2 (serine hydroxymethyltransferase 2)
- SLC1A4 (solute carrier family 1 member 4)
- SLC25A36 (solute carrier family 25 member 36)
- SLC38A1 (solute carrier family 38 member 1)
- SLC3A2 (solute carrier family 3 member 2)
- SLC7A1 (solute carrier family 7 member 1)
- SLC7A11 (solute carrier family 7 member 11)
- SLC7A5 (solute carrier family 7 member 5)
- SNHG32 (small nucleolar RNA host gene 32)
- STC2 (stanniocalcin 2)
- TARS1 (threonyl-tRNA synthetase 1)
- TFF1 (trefoil factor 1)
- TNFAIP8 (TNF alpha induced protein 8)
- TNFRSF10B (TNF receptor superfamily member 10b)
- TNPO1 (transportin 1)
- TPBG (trophoblast glycoprotein)
- TPM4 (tropomyosin 4)
- TRAF5 (TNF receptor associated factor 5)
- TRIB3 (tribbles pseudokinase 3)
- TSC22D3 (TSC22 domain family member 3)
- VLDLR (very low density lipoprotein receptor)
- WIPI1 (WD repeat domain, phosphoinositide interacting 1)
- XBP1 (X-box binding protein 1)
- XPOT (exportin for tRNA)
- XYLT1 (xylosyltransferase 1)
- YARS1 (tyrosyl-tRNA synthetase 1)

Decreased expression (72):
ALOX5, ANOS1, C1orf116, CAV1, CAV2, CCL2, CCNE2, CD1E, CLCA2, CPA3, CST6, CXCR4, CYB5A, CYP3A5, CYP51A1, CYTL1, DEFB1, DHCR24, DUT, EDNRB, EFEMP1, EMP2, EXT1, FASN, GARRE1,
GATM, GBP1, GJA1, HACD3, HMGCR, HMGCS1, ID4, IDI1, IFI44, IFI44L, IFI6, IFIT1, INHBB, INSIG1, ISG15, KRT5, LDLR, LYPD1, LYST, MSMO1, MXRA5, NSDHL, NSG1, PBX3, PDPN,
PEG10, PLA2G15, PLK1, PRSS23, RNF128, S100A2, S100A8, S100A9, SCD, SFN, SOX2, SOX9, SPINK1, SPTSSA, SQLE, SRI, SRSF11, THBS1, TKTL1, TM4SF1, TMPO, VAMP8
